Gene set: Bentamapimod_NCI-H2122
Species: Homo sapiens
Database: Harmonizome dataset Tahoe Therapeutics Tahoe 100M Perturbation Atlas
Description: Bentamapimod perturbation in NCI-H2122 cell line (Tahoe Therapeutics)
Set type: drug perturbation
Association: gene-drug perturbation associations by differential expression of gene following drug perturbation
Measurement: gene expression by RNA-seq

Increased expression (100):
MYO1E, SEMA3C, PDE4D, SAMD4A, ITGA2, LMO7, BACE2, HERC4, SMYD3, BZW1, EGFR, ZSWIM6, DOCK5, SVIL, TNFAIP3, RAD51B, ATXN1, ELL2, ATP2B1, AKAP13, MBNL1, ATP2C2, SMOC1, CDCP1, MAML3,
TNFAIP8, EFNA5, TM4SF1, RNF213, EHBP1, ARIH1, ARHGAP5, PDLIM5, USP53, IGF2, CSNK1A1, INTS6, SIPA1L1, MTUS1, CALM1, SMAD3, IMMP2L, CD44, CHST15, LIMCH1, NRG1, PLCB1, SLC12A2, LDHA, DTNA,
CEP170, NUFIP2, ERN1, N4BP2L2, MAP3K5, PPIG, TMEM165, CXCL8, GBE1, RORA, FRY, APBB2, RBM47, ANO6, NEDD4L, NFKB1, GMDS, GLIS3, ERO1A, RPS8, CSGALNACT1, AEBP2, P4HB, HNRNPC, NACA,
HNRNPH1, EXT1, TBC1D8, CRIM1, MBD5, GLS2, TMTC2, RPS27A, PDE10A, TJP1, NEBL, RPL17-C18orf32, IGF1R, HSP90B1, TOR1AIP2, IQCJ-SCHIP1, TBC1D22A, OSMR, SRGAP1, BRD2, PITPNC1, SLC12A6, PATJ, SENP6, AGAP1

Decreased expression (100):
- FTL (ferritin light chain)
- IFIT2 (interferon induced protein with tetratricopeptide repeats 2)
- MAP4K4 (mitogen-activated protein kinase kinase kinase kinase 4)
- TMSB10 (thymosin beta 10)
- MDM2 (MDM2 proto-oncogene)
- TRA2A (transformer 2 alpha homolog)
- HSP90AA1 (heat shock protein 90 alpha family class A member 1)
- GRB10 (growth factor receptor bound protein 10)
- B4GALT5 (beta-1,4-galactosyltransferase 5)
- TAX1BP1 (Tax1 binding protein 1)
- ACSL3 (acyl-CoA synthetase long chain family member 3)
- IFIT3 (interferon induced protein with tetratricopeptide repeats 3)
- DICER1 (dicer 1, ribonuclease III)
- SLC38A1 (solute carrier family 38 member 1)
- SRPK2 (SRSF protein kinase 2)
- OGA (O-GlcNAcase)
- IQGAP1 (IQ motif containing GTPase activating protein 1)
- MMAB (metabolism of cobalamin associated B)
- KMT2C (lysine methyltransferase 2C)
- MARCHF6 (membrane associated ring-CH-type finger 6)
- SPAG9 (sperm associated antigen 9)
- NPTN (neuroplastin)
- KDM6A (lysine demethylase 6A)
- MAP4K5 (mitogen-activated protein kinase kinase kinase kinase 5)
- GCLC (glutamate-cysteine ligase catalytic subunit)
- LAMB3 (laminin subunit beta 3)
- SMCHD1 (structural maintenance of chromosomes flexible hinge domain containing 1)
- ERC2 (ELKS/RAB6-interacting/CAST family member 2)
- NAMPT (nicotinamide phosphoribosyltransferase)
- KDM3A (lysine demethylase 3A)
- RBFOX2 (RNA binding fox-1 homolog 2)
- YWHAZ (tyrosine 3-monooxygenase/tryptophan 5-monooxygenase activation protein zeta)
- IFIH1 (interferon induced with helicase C domain 1)
- TPT1 (tumor protein, translationally-controlled 1)
- RBM39 (RNA binding motif protein 39)
- GPCPD1 (glycerophosphocholine phosphodiesterase 1)
- PICALM (phosphatidylinositol binding clathrin assembly protein)
- H3-3B (H3.3 histone B)
- KMT2E (lysine methyltransferase 2E (inactive))
- HSPA9 (heat shock protein family A (Hsp70) member 9)
- RAB3GAP1 (RAB3 GTPase activating protein catalytic subunit 1)
- CEACAM5 (CEA cell adhesion molecule 5)
- RAB8B (RAB8B, member RAS oncogene family)
- TNIP1 (TNFAIP3 interacting protein 1)
- PTPN12 (protein tyrosine phosphatase non-receptor type 12)
- CAPZA1 (capping actin protein of muscle Z-line subunit alpha 1)
- NEK7 (NIMA related kinase 7)
- TXNRD1 (thioredoxin reductase 1)
- PTMA (prothymosin alpha)
- ARID4B (AT-rich interaction domain 4B)
- CYP1B1 (cytochrome P450 family 1 subfamily B member 1)
- ZC3HAV1 (zinc finger CCCH-type containing, antiviral 1)
- EPS8 (EGFR pathway substrate 8, signaling adaptor)
- RNF149 (ring finger protein 149)
- PTK2 (protein tyrosine kinase 2)
- ZNFX1 (zinc finger NFX1-type containing 1)
- MXD1 (MAX dimerization protein 1)
- DENND4C (DENN domain containing 4C)
- USP34 (ubiquitin specific peptidase 34)
- RAP1B (RAP1B, member of RAS oncogene family)
- SCD (stearoyl-CoA desaturase)
- ITGA5 (integrin subunit alpha 5)
- SNX9 (sorting nexin 9)
- RIOK3 (RIO kinase 3)
- FHIP1A (FHF complex subunit HOOK interacting protein 1A)
- ACVR1 (activin A receptor type 1)
- FTH1 (ferritin heavy chain 1)
- RB1CC1 (RB1 inducible coiled-coil 1)
- RPL12 (ribosomal protein L12)
- EML4 (EMAP like 4)
- CEACAM6 (CEA cell adhesion molecule 6)
- RPS19 (ribosomal protein S19)
- SERPINE1 (serpin family E member 1)
- KLHL24 (kelch like family member 24)
- TMSB4X (thymosin beta 4 X-linked)
- NF1 (neurofibromin 1)
- ATOSA (atos homolog A)
- SPARC (secreted protein acidic and cysteine rich)
- SAR1A (secretion associated Ras related GTPase 1A)
- HIBADH (3-hydroxyisobutyrate dehydrogenase)
- RPS13 (ribosomal protein S13)
- SMURF1 (SMAD specific E3 ubiquitin protein ligase 1)
- CTNNB1 (catenin beta 1)
- ADAM17 (ADAM metallopeptidase domain 17)
- BBX (BBX high mobility group box domain containing)
- GNA13 (G protein subunit alpha 13)
- DYRK1A (dual specificity tyrosine phosphorylation regulated kinase 1A)
- NCOA7 (nuclear receptor coactivator 7)
- XPR1 (xenotropic and polytropic retrovirus receptor 1)
- SLC2A3 (solute carrier family 2 member 3)
- ARHGEF12 (Rho guanine nucleotide exchange factor 12)
- STAU1 (staufen double-stranded RNA binding protein 1)
- CCNI (cyclin I)
- LCORL (ligand dependent nuclear receptor corepressor like)
- RPS29 (ribosomal protein S29)
- SEMA3A (semaphorin 3A)
- THOC2 (THO complex subunit 2)
- SDCBP (syndecan binding protein)
- NPEPPS (aminopeptidase puromycin sensitive)
- S100A6 (S100 calcium binding protein A6)
